Econazole_COLO 205
Homo sapiens, Harmonizome dataset Tahoe Therapeutics Tahoe 100M Perturbation Atlas

Econazole perturbation in COLO 205 cell line (Tahoe Therapeutics)

Set type: drug perturbation
Association: gene-drug perturbation associations by differential expression of gene following drug perturbation
Measurement: gene expression by RNA-seq

Increased expression (100):
- TSC22D1 (TSC22 domain family member 1)
- ERRFI1 (ERBB receptor feedback inhibitor 1)
- ATP1B1 (ATPase Na+/K+ transporting subunit beta 1)
- NFAT5 (nuclear factor of activated T cells 5)
- NDRG1 (N-myc downstream regulated 1)
- TXNIP (thioredoxin interacting protein)
- EGLN3 (egl-9 family hypoxia inducible factor 3)
- ZMYND8 (zinc finger MYND-type containing 8)
- PLIN2 (perilipin 2)
- ENO1 (enolase 1)
- IGFBP3 (insulin like growth factor binding protein 3)
- STS (steroid sulfatase)
- ASPH (aspartate beta-hydroxylase)
- DENND4C (DENN domain containing 4C)
- PLOD2 (procollagen-lysine,2-oxoglutarate 5-dioxygenase 2)
- LIMA1 (LIM domain and actin binding 1)
- P4HA1 (prolyl 4-hydroxylase subunit alpha 1)
- EPB41L1 (erythrocyte membrane protein band 4.1 like 1)
- MXI1 (MAX interactor 1, dimerization protein)
- LPCAT1 (lysophosphatidylcholine acyltransferase 1)
- ZKSCAN1 (zinc finger with KRAB and SCAN domains 1)
- GBE1 (1,4-alpha-glucan branching enzyme 1)
- KIF16B (kinesin family member 16B)
- RNF149 (ring finger protein 149)
- SLC12A2 (solute carrier family 12 member 2)
- MAN1A1 (mannosidase alpha class 1A member 1)
- KLF5 (KLF transcription factor 5)
- SSH2 (slingshot protein phosphatase 2)
- B4GALT5 (beta-1,4-galactosyltransferase 5)
- NT5C3A (5'-nucleotidase, cytosolic IIIA)
- PACSIN2 (protein kinase C and casein kinase substrate in neurons 2)
- SDC1 (syndecan 1)
- MT2A (metallothionein 2A)
- MORF4L2 (mortality factor 4 like 2)
- KRT19 (keratin 19)
- DNM2 (dynamin 2)
- PTPRF (protein tyrosine phosphatase receptor type F)
- IFNGR1 (interferon gamma receptor 1)
- EPCAM (epithelial cell adhesion molecule)
- PTGR1 (prostaglandin reductase 1)
- TMEM123 (transmembrane protein 123)
- PADI1 (peptidyl arginine deiminase 1)
- KRT18 (keratin 18)
- PTMA (prothymosin alpha)
- CYP3A5 (cytochrome P450 family 3 subfamily A member 5)
- UGT1A6 (UDP glucuronosyltransferase family 1 member A6)
- APP (amyloid beta precursor protein)
- TMC5 (transmembrane channel like 5)
- TOB1 (transducer of ERBB2, 1)
- GNPDA1 (glucosamine-6-phosphate deaminase 1)
- HLA-E (major histocompatibility complex, class I, E)
- LDHA (lactate dehydrogenase A)
- PRRC2C (proline rich coiled-coil 2C)
- SQSTM1 (sequestosome 1)
- TM9SF2 (transmembrane 9 superfamily member 2)
- DHRS3 (dehydrogenase/reductase 3)
- PHF3 (PHD finger protein 3)
- PGK1 (phosphoglycerate kinase 1)
- KDM3A (lysine demethylase 3A)
- PAPOLA (poly(A) polymerase alpha)
- NIPSNAP2 (nipsnap homolog 2)
- FTH1 (ferritin heavy chain 1)
- GRB2 (growth factor receptor bound protein 2)
- ATP2C2 (ATPase secretory pathway Ca2+ transporting 2)
- ADAM10 (ADAM metallopeptidase domain 10)
- SFTPA2 (surfactant protein A2)
- MUC20 (mucin 20, cell surface associated)
- NRIP1 (nuclear receptor interacting protein 1)
- CEMIP (cell migration inducing hyaluronidase 1)
- CLTC (clathrin heavy chain)
- ARGLU1 (arginine and glutamate rich 1)
- ACBD3 (acyl-CoA binding domain containing 3)
- ARHGAP5 (Rho GTPase activating protein 5)
- HLA-B (major histocompatibility complex, class I, B)
- TNFRSF21 (TNF receptor superfamily member 21)
- SET (SET nuclear proto-oncogene)
- EFNA1 (ephrin A1)
- GCC2 (GRIP and coiled-coil domain containing 2)
- TBC1D22A (TBC1 domain family member 22A)
- ARRDC3 (arrestin domain containing 3)
- KMT2C (lysine methyltransferase 2C)
- TMED2 (transmembrane p24 trafficking protein 2)
- YWHAG (tyrosine 3-monooxygenase/tryptophan 5-monooxygenase activation protein gamma)
- YWHAE (tyrosine 3-monooxygenase/tryptophan 5-monooxygenase activation protein epsilon)
- GRK3 (G protein-coupled receptor kinase 3)
- PRSS3 (serine protease 3)
- ABCC3 (ATP binding cassette subfamily C member 3)
- EFNB2 (ephrin B2)
- AREG (amphiregulin)
- ANXA4 (annexin A4)
- ADD3 (adducin 3)
- GTF2IRD1 (GTF2I repeat domain containing 1)
- NEDD9 (neural precursor cell expressed, developmentally down-regulated 9)
- SRP14 (signal recognition particle 14)
- PRSS23 (serine protease 23)
- HIVEP3 (HIVEP zinc finger 3)
- WSB1 (WD repeat and SOCS box containing 1)
- IL20RA (interleukin 20 receptor subunit alpha)
- DDIT4 (DNA damage inducible transcript 4)
- APOL1 (apolipoprotein L1)

Decreased expression (100):
- EPSTI1 (epithelial stromal interaction 1)
- STAT1 (signal transducer and activator of transcription 1)
- LMO7 (LIM domain 7)
- EGR1 (early growth response 1)
- C6orf132 (chromosome 6 open reading frame 132)
- ANXA2 (annexin A2)
- N4BP2L2 (NEDD4 binding protein 2 like 2)
- MX2 (MX dynamin like GTPase 2)
- PDIA3 (protein disulfide isomerase family A member 3)
- DNAJC3 (DnaJ heat shock protein family (Hsp40) member C3)
- P4HB (prolyl 4-hydroxylase subunit beta)
- MX1 (MX dynamin like GTPase 1)
- BTBD9 (BTB domain containing 9)
- RNF213 (ring finger protein 213)
- PAN3 (poly(A) specific ribonuclease subunit PAN3)
- PLSCR1 (phospholipid scramblase 1)
- CCNL1 (cyclin L1)
- DNAJC15 (DnaJ heat shock protein family (Hsp40) member C15)
- CHST11 (carbohydrate sulfotransferase 11)
- RIGI (RNA sensor RIG-I)
- AHI1 (Abelson helper integration site 1)
- RABGAP1L (RAB GTPase activating protein 1 like)
- ZBTB20 (zinc finger and BTB domain containing 20)
- SP100 (SP100 nuclear body protein)
- SCD (stearoyl-CoA desaturase)
- HSP90B1 (heat shock protein 90 beta family member 1)
- VCL (vinculin)
- PARP14 (poly(ADP-ribose) polymerase family member 14)
- ZNF207 (zinc finger protein 207)
- BCLAF1 (BCL2 associated transcription factor 1)
- HSPA5 (heat shock protein family A (Hsp70) member 5)
- INTS6 (integrator complex subunit 6)
- NFKBIZ (NFKB inhibitor zeta)
- MYO1E (myosin IE)
- VMP1 (vacuole membrane protein 1)
- LOC112694756 (uncharaterized LOC112694756)
- TJP1 (tight junction protein 1)
- GPRC5A (G protein-coupled receptor class C group 5 member A)
- POTEF (POTE ankyrin domain family member F)
- EPHB2 (EPH receptor B2)
- EZR (ezrin)
- RPS6 (ribosomal protein S6)
- STK24 (serine/threonine kinase 24)
- SMAD3 (SMAD family member 3)
- HMGCS1 (3-hydroxy-3-methylglutaryl-CoA synthase 1)
- KIAA1217 (KIAA1217)
- GFPT1 (glutamine--fructose-6-phosphate transaminase 1)
- HBS1L (HBS1 like translational GTPase)
- ACTN4 (actinin alpha 4)
- PERP (p53 apoptosis effector related to PMP22)
- RUNX1 (RUNX family transcription factor 1)
- NCKAP5 (NCK associated protein 5)
- CLDN4 (claudin 4)
- ARID4B (AT-rich interaction domain 4B)
- GAPDH (glyceraldehyde-3-phosphate dehydrogenase)
- SOD2 (superoxide dismutase 2)
- ATP11A (ATPase phospholipid transporting 11A)
- RPL35A (ribosomal protein L35a)
- LRBA (LPS responsive beige-like anchor protein)
- IRF1 (interferon regulatory factor 1)
- NF1 (neurofibromin 1)
- PMP22 (peripheral myelin protein 22)
- TRIM25 (tripartite motif containing 25)
- IFIT3 (interferon induced protein with tetratricopeptide repeats 3)
- EIF2AK2 (eukaryotic translation initiation factor 2 alpha kinase 2)
- NSMCE2 (NSE2 SUMO ligase component of SMC5/6 complex)
- ZCCHC7 (zinc finger CCHC-type containing 7)
- GMDS (GDP-mannose 4,6-dehydratase)
- SNTB1 (syntrophin beta 1)
- SRRM2 (serine/arginine repetitive matrix 2)
- PTBP3 (polypyrimidine tract binding protein 3)
- LRCH1 (leucine rich repeats and calponin homology domain containing 1)
- PLCB1 (phospholipase C beta 1)
- LAP3 (leucine aminopeptidase 3)
- ACTG1 (actin gamma 1)
- ADAR (adenosine deaminase RNA specific)
- TNFRSF10B (TNF receptor superfamily member 10b)
- BPTF (bromodomain PHD finger transcription factor)
- LYZ (lysozyme)
- SETX (senataxin)
- DDX60L (DExD/H-box 60 like)
- IFIH1 (interferon induced with helicase C domain 1)
- NAALADL2 (N-acetylated alpha-linked acidic dipeptidase like 2)
- MAP3K5 (mitogen-activated protein kinase kinase kinase 5)
- RAB7A (RAB7A, member RAS oncogene family)
- CD46 (CD46 molecule)
- MBD5 (methyl-CpG binding domain protein 5)
- SHB (SH2 domain containing adaptor protein B)
- UBE2D3 (ubiquitin conjugating enzyme E2 D3)
- GOSR2 (golgi SNAP receptor complex member 2)
- ARIH1 (ariadne RBR E3 ubiquitin protein ligase 1)
- LGALS3BP (galectin 3 binding protein)
- SREBF2 (sterol regulatory element binding transcription factor 2)
- MAP7 (microtubule associated protein 7)
- APOL6 (apolipoprotein L6)
- OCLN (occludin)
- ANKRD17 (ankyrin repeat domain 17)
- NAMPT (nicotinamide phosphoribosyltransferase)
- SND1 (staphylococcal nuclease and tudor domain containing 1)
- PHACTR4 (phosphatase and actin regulator 4)
